Organism: Homo sapiens
Source: Harmonizome dataset CMAP Signatures of Differentially Expressed Genes for Small Molecules
Set type: small molecule perturbation
Association: gene-small molecule associations by differential expression of gene following small molecule perturbation
Measurement: gene expression by microarray

Increased expression (100):
ABCB6, AFF1, AHCYL2, AHSA1, AKAP9, AMBRA1, AP5Z1, B4GALT1, BABAM2, BAG3, CACYBP, CASP7, CCNG2, CCR5, CD2BP2, CD5, CD55, CHORDC1, CHRNA3, CIITA, CLU, CPOX, CREB3L1, CTH, CUL4B,
DHX9, DNAJA1, DNAJB1, DNAJB14, DNAJB4, DNAJC3, DXO, E2F5, EGFR, EID1, EML2, ENGASE, FAM222B, FBXO38, FKBP4, FOXA2, GLRA2, GNA11, GRK5, GRWD1, HERPUD1, HIBCH, HSP90B1, HSPA1A, HSPA4L,
HSPA5, HSPA6, HSPB1, HSPH1, HYOU1, IFRD1, IFT25, IL19, IL7R, KIAA0513, KIF23, KTN1, LAMP2, LUZP1, MBNL2, N4BP2L2, NAA50, NAP1L2, NBL1, NOTCH1, NPY1R, NUCB2, PDIA4, PDZD2, PICALM,
PLEKHO2, PTGDS, RBKS, RPL23AP7, RPS2, SAP18, SDF2L1, SEL1L, SERPINH1, SIAH2, SLC33A1, SLC4A2, SLC5A3, SLC7A1, SMG1, SPTBN1, SSR1, STAM2, TES, TMED7, TMEM127, TOB2, TSKU, ZBTB40, ZFR

Decreased expression (99):
- NFKBIA (NFKB inhibitor alpha)
- HIVEP3 (HIVEP zinc finger 3)
- AKTIP (AKT interacting protein)
- CA6 (carbonic anhydrase 6)
- VPS50 (VPS50 subunit of EARP/GARPII complex)
- NINJ1 (ninjurin 1)
- NDRG4 (NDRG family member 4)
- DCC (DCC netrin 1 receptor)
- CPB1 (carboxypeptidase B1)
- CARD8 (caspase recruitment domain family member 8)
- BBOF1 (basal body orientation factor 1)
- CHAF1B (chromatin assembly factor 1 subunit B)
- NT5C (5', 3'-nucleotidase, cytosolic)
- PAK1IP1 (PAK1 interacting protein 1)
- LGALS4 (galectin 4)
- MPPED1 (metallophosphoesterase domain containing 1)
- OLFML2A (olfactomedin like 2A)
- PIK3C2B (phosphatidylinositol-4-phosphate 3-kinase catalytic subunit type 2 beta)
- PRODH2 (proline dehydrogenase 2)
- NUDT11 (nudix hydrolase 11)
- GUCA2A (guanylate cyclase activator 2A)
- GMPR (guanosine monophosphate reductase)
- PAGR1 (PAXIP1 associated glutamate rich protein 1)
- OR12D3 (olfactory receptor family 12 subfamily D member 3)
- CD177 (CD177 molecule)
- ENO3 (enolase 3)
- LOC441601
- BEX1 (brain expressed X-linked 1)
- INTS8 (integrator complex subunit 8)
- MTHFS (methenyltetrahydrofolate synthetase)
- TRAIP (TRAF interacting protein)
- SERPINA3 (serpin family A member 3)
- AMT (aminomethyltransferase)
- ZNF606 (zinc finger protein 606)
- CD3E (CD3 epsilon subunit of T-cell receptor complex)
- PPP1R26 (protein phosphatase 1 regulatory subunit 26)
- PPARG (peroxisome proliferator activated receptor gamma)
- FOXF1 (forkhead box F1)
- PNOC (prepronociceptin)
- IL17RA (interleukin 17 receptor A)
- PENK (proenkephalin)
- KLHL25 (kelch like family member 25)
- CDK20 (cyclin dependent kinase 20)
- DAGLA (diacylglycerol lipase alpha)
- PCOTH (prostate and testis expressed opposite C1QTNF9B and MIPEP)
- ZNF280A (zinc finger protein 280A)
- CDKN1A (cyclin dependent kinase inhibitor 1A)
- CSK (C-terminal Src kinase)
- EVPL (envoplakin)
- SSTR4 (somatostatin receptor 4)
- TNFRSF13B (TNF receptor superfamily member 13B)
- KCNE1 (potassium voltage-gated channel subfamily E regulatory subunit 1)
- IFNA4 (interferon alpha 4)
- GBX2 (gastrulation brain homeobox 2)
- MTG1 (mitochondrial ribosome associated GTPase 1)
- ID3 (inhibitor of DNA binding 3)
- PICK1 (protein interacting with PRKCA 1)
- CEMIP (cell migration inducing hyaluronidase 1)
- HDAC5 (histone deacetylase 5)
- STRA6 (signaling receptor and transporter of retinol STRA6)
- GPR3 (G protein-coupled receptor 3)
- MTERF4 (mitochondrial transcription termination factor 4)
- U2AF1 (U2 small nuclear RNA auxiliary factor 1)
- CD19 (CD19 molecule)
- ASCC1 (activating signal cointegrator 1 complex subunit 1)
- LHPP (phospholysine phosphohistidine inorganic pyrophosphate phosphatase)
- SPTBN5 (spectrin beta, non-erythrocytic 5)
- PDE6A (phosphodiesterase 6A)
- GMPPA (GDP-mannose pyrophosphorylase A)
- ART3 (ADP-ribosyltransferase 3 (inactive))
- CHRM4 (cholinergic receptor muscarinic 4)
- SLC6A12 (solute carrier family 6 member 12)
- CD82 (CD82 molecule)
- NLK (nemo like kinase)
- NTSR1 (neurotensin receptor 1)
- PIEZO1 (piezo type mechanosensitive ion channel component 1 (Er blood group))
- RBM15 (RNA binding motif protein 15)
- PRSS21 (serine protease 21)
- ID1 (inhibitor of DNA binding 1)
- LEMD3 (LEM domain containing 3)
- GATC (glutamyl-tRNA amidotransferase subunit C)
- LSM14B (LSM family member 14B)
- TST (thiosulfate sulfurtransferase)
- BEAN1 (brain expressed associated with NEDD4 1)
- TULP2 (TUB like protein 2)
- THNSL2 (threonine synthase like 2)
- TMPRSS5 (transmembrane serine protease 5)
- LRRC49 (leucine rich repeat containing 49)
- MAGEC1 (MAGE family member C1)
- GADD45A (growth arrest and DNA damage inducible alpha)
- FCGR1BP (Fc gamma receptor Ib, pseudogene)
- IL13 (interleukin 13)
- FOXJ1 (forkhead box J1)
- FBRS (fibrosin)
- CCDC82 (coiled-coil domain containing 82)
- NTHL1 (nth like DNA glycosylase 1)
- ATP6V1G2 (ATPase H+ transporting V1 subunit G2)
- PFAS (phosphoribosylformylglycinamidine synthase)
- RMI1 (RecQ mediated genome instability 1)

Gene set: tanespimycin-450
